# YY2 KD HUMAN GSE14964 CREEDSID GENE 2081 DOWN

Organism: Homo sapiens
Source: ChEA3 benchmark signatures
Content: genes that go down after a single transcription factor is knocked out, knocked down or overexpressed (GEO study)

Genes (458):
AARS1, ABCF1, ADAR, ADNP, ADSL, AHCYL1, AHRR, ALPP, AMD1, AMOTL2, ANP32A, ANP32B, AP2M1, APEX1, ARFGAP2, ARMCX6, ARPC5, ASNS, ASS1, ATAD1, ATF1, ATF4, ATIC, ATP5F1A, ATP5F1B,
ATP5MC2, ATP6V0D1, ATRAID, AVPI1, BANF1, BLCAP, BRD9, BSG, BTF3, BZW1, C1QBP, CBX4, CCN1, CCN5, CCNB1IP1, CCNDBP1, CCNI, CCT2, CCT3, CCT4, CCT7, CD46, CD81, CD83, CDCA5,
CDCA7L, CDK4, CDK5RAP3, CDKN2AIP, CEBPB, CERS2, CHTF8, CITED4, CKS1B, CLPTM1L, CLSTN1, CMSS1, CNBP, COPS2, COPZ1, CPNE1, CPS1, CREG1, CRTC3, CS, CSDE1, CSE1L, CSNK2B, CSRP1, CTPS1,
CTSA, CUTA, CXCR4, CYC1, DAP3, DAZAP1, DAZAP2, DDX1, DDX21, DDX39B, DDX47, DDX5, DEGS1, DEK, DHCR24, DHX15, DHX33, DKC1, DNAJA1, DRG1, DUT, DYNLT3, ECHS1, EEF1A2, EEF1D,
EEF2, EFTUD2, EID1, EIF1, EIF2A, EIF2D, EIF2S3, EIF3CL, EIF3D, EIF3F, EIF3G, EIF3L, EIF4A1, EIF4A2, EIF4A3, EIF4B, EIF6, EMG1, ENO1, EPB41L4A-AS1, EPRS1, ETFA, FAM107B, FBL, FBXO30,
FHL2, FLNA, FOXF2, GABARAP, GABARAPL1, GAGE5, GANAB, GAS5, GDA, GDI2, GHITM, GLO1, GLOD4, GNB1, GNE, GNL3, GNPDA1, GOLGA8A, GOLGA8B, GOLPH3, GPI, GPRC5A, GRN, GTF2IP1, H1-0,
H3-3B, HDHD5, HERPUD1, HIF1A, HLA-A, HLA-B, HLA-C, HLA-G, HLTF, HMGN2, HMGN3, HNRNPA0, HNRNPA1, HNRNPAB, HNRNPC, HNRNPK, HSD17B10, HSP90AB1, HSPA1A, HSPA5, HSPA8, HYOU1, IARS1, ICE1, IER2,
ILF2, ILK, IMPA2, IMPDH2, INPPL1, INTS13, IPO5, IPO7, IQGAP1, ISCU, JAGN1, JTB, JUP, KANSL2, KARS1, KDELR2, KHDC4, KLHDC2, KPNA2, LAMP1, LAPTM4B, LARP1, LASP1, LETMD1, LGALS3BP,
LONP1, LPL, LRRC47, LTA4H, MARCHF6, MBNL3, MCM2, MCM3, MCM5, MCM6, MCM7, MED10, MEST, MFAP1, MLF2, MMADHC, MORF4, MORF4L1, MRFAP1, MRPL3, MRPL36, MRPL49, MRPS2, MRPS21, MRPS24,
MRPS35, MTARC1, MTCH1, MTHFD1, MYC, NACA4P, NAE1, NAP1L1, NARS1, NAT10, NAXE, NBPF11, NBPF14, NBPF15, NBPF9, NCOA4, NDEL1, NDRG1, NDUFB9, NEAT1, NGRN, NIBAN1, NMD3, NONO, NOP10,
NOP53, NPTN, NQO1, NR3C1, NUCLEOLIN, ODC1, OGT, OIP5-AS1, OLR1, OXA1L, P4HB, PABPC3, PABPC4, PAIP1, PARK7, PARP1, PCBP1, PCNA, PCSK9, PDE2A, PDE3A, PDIA6, PDLIM1, PEDS1-UBE2V1, PFKM,
PFN2, PHB2, PHGDH, PIGS, PITPNB, PKD1P1, POLE3, POLR2H, PPP1CA, PPP1CC, PPP1R15B, PPT1, PRC1, PRDX5, PRKAG1, PRNP, PRPF19, PRPF8, PRPS1, PSAP, PSAT1, PSMD2, PSMD4, PSMG2, PTBP1,
PTGES, PTGES3, PUF60, PUM1, PXDN, QARS, RAB34, RAB6A, RACK1, RAD1, RAD21, RAN, RBM39, RBM4, RBMS1, RCC2, RCN1, RHOA, RNF167, RNF44, RNPEP, RNPS1, RPA1, RPL12, RPL13,
RPL13A, RPL13AP6, RPL15, RPL18, RPL18AP3, RPL22, RPL28, RPL29, RPL3, RPL34, RPL4, RPL7L1, RPL8, RPLP0, RPN2, RPS11, RPS12, RPS25, RPS26, RPS5, RPS9, RRAGA, RRM1, RRM2, RSL24D1,
RTL6, RTL8C, RTN3, SCIN, SDHA, SDHAP1, SEC11A, SEC16A, SELENOF, SELENOS, SERBP1, SET, SETP4, SFN, SHC1, SHLD2, SHMT2, SIK1, SINHCAF, SLC16A1, SLC16A6, SLC25A3, SLC25A5, SLC25A6, SLC27A2,
SLC38A1, SLC39A10, SLC3A2, SLPI, SMC4, SMIM15, SNHG1, SNHG16, SNHG29, SNHG6, SNHG7, SNHG8, SNRPA, SNRPB, SNRPD1, SNRPD3, SPCS1, SPCS2P4, SRSF2, SSR2, STARD7, STEAP4, STOM, STOML2, STUB1,
SUMO2, SUPT16H, SURF4, SYBU, TAF7, TALDO1, TCEA1, TCEAL4, TEAD1, TENT4A, TFRC, TGFBR3, TIMCC, TIMMDC1, TIPARP, TKT, TMBIM6, TMEM123, TMEM203, TMX2, TOMM20, TPX2, TRAM1, TRIB3, TRIM28,
TRIM44, TRMT5, TSG101, TUBA1A, TUBB, TUBB6, TUG1, TXNIP, TXNRD1, TYMS, UBA2, UBE2S, UBP1, UHRF1, UNG, UQCRFS1, USP14, VDAC2, VIM, VKORC1, WARS1, WFDC1, XPOT, XRCC6, YAP1,
YBX1, YTHDF1, YWHAG, YWHAZ, YY1, ZFAS1, ZMPSTE24, ZRANB2
